IGF2BP1
Homo sapiens, CM4AI KOLF21J CRISPRi Gene Perturbation Atlas, Harmonizome

Up-regulated genes (257):
ACAP1, ACSM4, ACTA1, ADAM20, ADH1A, AGBL4, AKR1C2, ALOXE3, APOB, APOC4, APOD, APOL3, ARHGEF11, ARMC12, ASCL3, ASIP, B3GALT1, BATF2, BCL2L2, BHLHA9, BNIP5, C1orf146, C1orf162, C2orf66, C9orf152,
C9orf50, CA11, CABP4, CADPS2, CATSPERT, CATSPERZ, CAVIN4, CD274, CD40, CEMP1, CFAP276, CFHR3, CHD1L, CKM, CLDN16, CMIP, CNOT4, COA4, COL19A1, COPG1, COX4I2, CPHXL2, CPLX3, CST4, CXCR6,
DKK1, DNAJB13, DNAJC5G, DNM3, DPPA4, DPY19L4, DRC5, DYNLRB2, EFCAB12, EFCC1, ELOVL3, EPCAM, EPPIN, EPX, ESPNL, ETV7, F7, FAM163A, FAM193B, FAM228A, FAM240A, FANCD2, FAR1, FLRT3, FMO3,
FN1, FOLR1, FRK, GABRR2, GBP6, GLRX2, GLT1D1, GNA14, GNAT3, GNGT2, GPD1, GPR151, GPT2, GRAPL, GSC, GSTT2B, HAMP, HAUS6, HBA1, HCRTR1, HES2, HKDC1, HPGDS, ICAM2, IDS,
IFNL4, IL11, IL12A, IL5RA, IL9R, INHBC, IRF4, ITLN2, KCNE1, KCNE2, KHDC1L, KLC3, KRT13, KRT86, LRRC10B, LRRC37A3, LRRC73, LRRIQ3, LY6G6C, LY6L, LZTR1, LZTS2, MAGEA8, MAP3K1, MAP3K19,
MARCHF2, MOV10L1, MPIG6B, MRPL21, MRPS35, MS4A4E, MSANTD1, MUC17, MYADML2, MYBPHL, NACAD, NANOS3, NDUFA11, NLRP6, NOTCH2NLB, NPFF, NR1I3, NRN1, NRROS, NT5C, NXF3, OAS3, OR1F1, OR2T8, OR52N5,
OR8D4, OVOL3, OXT, PAGE4, PCDH8, PCDHAC2, PCDHB6, PCDHB7, PDE6A, PDZRN4, PEDS1, PGLS, PGLYRP1, PHOSPHO2-KLHL23, PLA1A, PLA2G7, PMP2, PODNL1, POLRMT, POSTN, PPP1R14A, PPP2R2A, PRDM6, PROK1, PRPH,
PRR29, PRRT1, PSMA8, PSMG2, RAC1, RAD51D, RASAL3, RERGL, RGS11, RGS7BP, RGS8, RNF183, RNF220, RPL26, RPL5, RPS10, RPS13, RPS18, RPS8, RSPH4A, RSPO3, S100A1, S100Z, SCGB1A1, SCGB3A2,
SERPINC1, SHE, SIM1, SIPA1, SLC15A2, SLC25A41, SLC30A2, SLC32A1, SLC38A3, SLC39A11, SLC46A2, SLC5A5, SLC6A2, SLC9D1, SMPX, SNCG, SNRPB, SNTN, SPDYE4, SPRR2F, STX3, SULT4A1, SYTL5, TAL1, TAS2R13,
TAS2R5, TBXT, TCAP, TEX29, TFAP2D, THBD, THEM5, TLR6, TMCO5A, TMED2, TMEM131, TMEM244, TMOD4, TMPRSS11F, TNN, TPRX1, TREX2, TSGA10IP, TSNAXIP1, TXN, TYROBP, TYSND1, UGT2B7, UNC5A, USP26,
USP29, UTS2R, VIT, VWA7, YTHDF3, ZFP28, ZNF609
